# CPC006 MCF7 24H-le 135-20.0

Organism: Homo sapiens
Source: Enrichr library LINCS L1000 Chem Pert
Set type: genes differentially expressed after treatment with a drug or compound
Resource: https://clue.io/

Up-regulated or higher (70):
- ADCY9 (adenylate cyclase 9)
- ADH5 (alcohol dehydrogenase 5 (class III), chi polypeptide)
- AFF1 (ALF transcription elongation factor 1)
- AMHR2 (anti-Mullerian hormone receptor type 2)
- APBA1 (amyloid beta precursor protein binding family A member 1)
- APOE (apolipoprotein E)
- ARID4B (AT-rich interaction domain 4B)
- ASCL1 (achaete-scute family bHLH transcription factor 1)
- ASRGL1 (asparaginase and isoaspartyl peptidase 1)
- ATG5 (autophagy related 5)
- ATP5F1D (ATP synthase F1 subunit delta)
- BTBD2 (BTB domain containing 2)
- BTF3P11 (basic transcription factor 3 pseudogene 11)
- CBLL1 (Cbl proto-oncogene like 1)
- CDH3 (cadherin 3)
- CEP135 (centrosomal protein 135)
- CEP76 (centrosomal protein 76)
- CEP83 (centrosomal protein 83)
- CHKB (choline kinase beta)
- CLN3 (CLN3 lysosomal/endosomal transmembrane protein, battenin)
- CLN5 (CLN5 lysosomal BMP synthase)
- COL10A1 (collagen type X alpha 1 chain)
- CPD (carboxypeptidase D)
- CRTC3 (CREB regulated transcription coactivator 3)
- CRY2 (cryptochrome circadian regulator 2)
- CYP2E1 (cytochrome P450 family 2 subfamily E member 1)
- CYP2W1 (cytochrome P450 family 2 subfamily W member 1)
- CYSLTR2 (cysteinyl leukotriene receptor 2)
- DDR2 (discoidin domain receptor tyrosine kinase 2)
- DRD2 (dopamine receptor D2)
- DYNC2LI1 (dynein cytoplasmic 2 light intermediate chain 1)
- EP300 (EP300 lysine acetyltransferase)
- FDFT1 (farnesyl-diphosphate farnesyltransferase 1)
- GAPDH (glyceraldehyde-3-phosphate dehydrogenase)
- GAR1 (GAR1 ribonucleoprotein)
- GDI2 (GDP dissociation inhibitor 2)
- GNG5 (G protein subunit gamma 5)
- GRID2 (glutamate ionotropic receptor delta type subunit 2)
- GTPBP8 (GTP binding protein 8)
- HERC5 (HECT and RLD domain containing E3 ubiquitin protein ligase 5)
- HIP1R (huntingtin interacting protein 1 related)
- HSD17B11 (hydroxysteroid 17-beta dehydrogenase 11)
- IMP4 (IMP U3 small nucleolar ribonucleoprotein 4)
- KCNK7 (potassium two pore domain channel subfamily K member 7)
- KLK3 (kallikrein related peptidase 3)
- LOC100170939
- MAPKBP1 (mitogen-activated protein kinase binding protein 1)
- MARS1 (methionyl-tRNA synthetase 1)
- METTL4 (methyltransferase 4, N6-adenosine)
- MRM2 (mitochondrial rRNA methyltransferase 2)
- MSX1 (msh homeobox 1)
- NOC2L (NOC2 like nucleolar associated transcriptional repressor)
- NPRL3 (NPR3 like, GATOR1 complex subunit)
- NR1H2 (nuclear receptor subfamily 1 group H member 2)
- NR4A3 (nuclear receptor subfamily 4 group A member 3)
- OR10J1 (olfactory receptor family 10 subfamily J member 1)
- PNLIPRP2 (pancreatic lipase related protein 2 (gene/pseudogene))
- PROS1 (protein S)
- PTK2B (protein tyrosine kinase 2 beta)
- PTPRA (protein tyrosine phosphatase receptor type A)
- RFPL2 (ret finger protein like 2)
- RPAP1 (RNA polymerase II associated protein 1)
- SLC14A2 (solute carrier family 14 member 2)
- SNCA (synuclein alpha)
- SPN (sialophorin)
- STK10 (serine/threonine kinase 10)
- TM4SF1 (transmembrane 4 L six family member 1)
- TRIM13 (tripartite motif containing 13)
- UBQLN2 (ubiquilin 2)
- ZNRF4 (zinc and ring finger 4)

Down-regulated or lower (63):
- ACTB (actin beta)
- ACTL8 (actin like 8)
- APAF1 (apoptotic peptidase activating factor 1)
- ARHGDIB (Rho GDP dissociation inhibitor beta)
- ARHGEF40 (Rho guanine nucleotide exchange factor 40)
- ASB1 (ankyrin repeat and SOCS box containing 1)
- ATP5MJ (ATP synthase membrane subunit j)
- ATP8B4 (ATPase phospholipid transporting 8B4 (putative))
- BAD (BCL2 associated agonist of cell death)
- BBS4 (Bardet-Biedl syndrome 4)
- BTN3A1 (butyrophilin subfamily 3 member A1)
- CBFA2T2 (CBFA2/RUNX1 partner transcriptional co-repressor 2)
- CD47 (CD47 molecule)
- CD84 (CD84 molecule)
- CD86 (CD86 molecule)
- CDH18 (cadherin 18)
- CDKL5 (cyclin dependent kinase like 5)
- CENPA (centromere protein A)
- CIC (capicua transcriptional repressor)
- CLPX (caseinolytic mitochondrial matrix peptidase chaperone subunit X)
- CNIH1 (cornichon family member 1)
- COL4A6 (collagen type IV alpha 6 chain)
- COL5A1 (collagen type V alpha 1 chain)
- COX7C (cytochrome c oxidase subunit 7C)
- CPA2 (carboxypeptidase A2)
- DAXX (death domain associated protein)
- DEGS1 (delta 4-desaturase, sphingolipid 1)
- DKC1 (dyskerin pseudouridine synthase 1)
- DLGAP4 (DLG associated protein 4)
- DNAJC1 (DnaJ heat shock protein family (Hsp40) member C1)
- DSP (desmoplakin)
- DUSP4 (dual specificity phosphatase 4)
- DYRK1B (dual specificity tyrosine phosphorylation regulated kinase 1B)
- EGFR (epidermal growth factor receptor)
- EIF4G1 (eukaryotic translation initiation factor 4 gamma 1)
- ELMO1 (engulfment and cell motility 1)
- EML3 (EMAP like 3)
- ESRRA (estrogen related receptor alpha)
- FNBP1 (formin binding protein 1)
- FXYD3 (FXYD domain containing ion transport regulator 3)
- GFI1B (growth factor independent 1B transcriptional repressor)
- GOLGB1 (golgin B1)
- GPATCH3 (G-patch domain containing 3)
- GPR25 (G protein-coupled receptor 25)
- GPR88 (G protein-coupled receptor 88)
- GRK3 (G protein-coupled receptor kinase 3)
- GTF2A1 (general transcription factor IIA subunit 1)
- HAMP (hepcidin antimicrobial peptide)
- HROB (homologous recombination factor with OB-fold)
- ITGB5 (integrin subunit beta 5)
- MYL9 (myosin light chain 9)
- NAXD (NAD(P)HX dehydratase)
- OXCT1 (3-oxoacid CoA-transferase 1)
- PRUNE1 (prune exopolyphosphatase 1)
- PTPRK (protein tyrosine phosphatase receptor type K)
- RAP2C (RAP2C, member of RAS oncogene family)
- RPN1 (ribophorin I)
- STAT5B (signal transducer and activator of transcription 5B)
- TFDP1 (transcription factor Dp-1)
- TIMM17B (translocase of inner mitochondrial membrane 17B)
- WASF3 (WASP family member 3)
- WASHC3 (WASH complex subunit 3)
- ZC2HC1C (zinc finger C2HC-type containing 1C)
